Gene set: DNAJC27-AS1-ASO_G0224165_10-DEGs
Species: Homo sapiens
Database: Enrichr library FANTOM6 lncRNA KD DEGs
Set type: genes differentially expressed after knockdown, knockout, mutation or overexpression of the named gene
Resource: https://fantom.gsc.riken.jp/6/

Up-regulated or higher (177):
PITX1, TBC1D9, TRIB3, DDIT4L, HOXA13, IER3, PLCD3, SPON2, CD83, ODC1, CKB, TRPA1, UHMK1, RPS9, FAM43A, ZYX, NXPH4, FZD8, SLC1A4, CITED4, STING1, FRMD8, IL15RA, DUSP6, SLC7A5,
PTX3, ACTRT3, HOXC11, LINC00910, ANKRD9, ARHGAP29, DBN1, ADRA1D, LOXL4, DUSP5, CD248, SERTAD1, CHST7, LYL1, TOR4A, ARHGDIB, HOXC9, SCUBE3, CDC42EP3, SPRED1, CD44, RGMB, DBNDD1, PLAU, CLDN1,
LOC124902629, HHEX, TMEM35A, LINC02381, MAFF, KCNN2, MAP3K7CL, MARCKSL1, SCARF2, FJX1, ARPC1A, GDNF, CD81, CHAC1, LGALS3BP, CMTM4, GCAT, MAFB, NECTIN1, PAG1, SMURF2, OGFRL1, CHPF, C4orf51, MTCH1,
NHERF1, EFNB2, TIMP3, ANXA3, MAPKBP1, POMGNT2, KRT18, SYNM, TAGLN2, HELZ2, NICOL1, IFFO2, RHOB, FEM1A, RPL23AP42, DUSP1, PHLDA2, CAMK2N1, IER5, S100P, ITPRIPL2, UBE2R2, TMEM204, DKK1, SLC35B2,
SLC75A1, ITPRIP, SLC12A2, BNC1, RIN2, CFAP45, SFRP1, DUSP4, FOXD1, RNPEP, SMIM3, NMT2, RNVU1-6, RHEBL1, VDAC2, DPYSL3, ADAMTSL4-AS1, MADCAM1, LINC00570, CSRNP1, PLXNB2, NFE2L3, MKNK2, SAMD1, RNF152,
TUBB2A, RNU6-2, FBLN1, TENT5C, PTGER1, LASTR, MICOS10-NBL1, METTL26, LOC730101, NT5E, S1PR1, LRATD1, TNFRSF21, DNLZ, CAVIN2, WNT5B, ACKR4, LRRFIP2, RNF19B, NEURL1B, SOX11, TSPYL5, CNN3, RASD1, FSCN1,
TOB2, ANKEF1, C1QTNF2, FZD1, RNF145, LOC93622, KLF2, PHLDA1, ADIPOR1, FAM107B, GRP, ATOH8, ATP13A2, VEGFC, CNNM4, GLIS2, SOWAHC, ZFPM2, HTR6, CTSC, FGFR1, TRIM8, NOG, FAM171A2, ADAMTS19,
FAM167A, GATA2

Down-regulated or lower (415):
SPIDR UBE2Q2P1 CCDC171 SLX9 SAP30L-AS1 NISCH IFI27L1 ATG7 USP10 DNAJC27-AS1 TMEM63A PDE4B NCKAP5 RAB18 INVS TEKT4P2 EOLA2-DT MCOLN1 MPDZ CEP295 PPFIA4 TRAF3IP2-AS1 IRAK1BP1 USP3 MOV10L1
KYAT1 ZFYVE9 AASS LAMA2 SBNO1-AS1 LOC101929710 CSPP1 LHPP MFSD8 ATF6 KCNAB2 SNRK BMERB1 MCEE RSRC2 IHO1 ATP1A1-AS1 JAKMIP2 ZNF558 FLRT2 STAU2 SNAI3-AS1 DRC8 CEP112 SMG1P3
HNMT NBEAL1 RGS7 BHMT2 WDR90 SLC25A43 FBXL17 GLI1 NUBPL KLHDC1 ANKMY1 DBF4B GKAP1 MZF1 ATL2 TMEM106A MAGI1 INTS3 PMPCA ALDH3B1 SETBP1 PGLS-DT NFXL1 PVT1 MYO9A
NSRP1 STK36 AP1G2 TNRC6B TP53I3 MAP3K4 MPP3 ANKZF1 TNFRSF1B CDYL2 MRPL48 PMS2P4 SCARA3 LINC01572 KIF21A STAC ZC2HC1A LOC100130691 ANKRD26 TRANK1 PITPNM3 SIRT5 OSBPL3 DANT2 NEMP2
ZCCHC7 ARFGEF1 SLX4IP CCDC191 KIF16B DDR2 DMTF1 RAP2C-AS1 LOC124900254 PIP5K1A C18orf54 ACAD10 TBC1D32 ZNRF1 CCDC159 TRMT10B KIZ GREM2 PPRC1 TRAPPC9 EFCAB13 TRIM16L BLOC1S6 SLC9A8 WDR35
SMG6 TSC1 HYCC2 RPGR TCF7L2 DIS3L2 HCFC1R1 SCAPER STK33 ELP4 ZBTB20 DPY19L2P2 DNAJC13 P3H2 ATAT1 CHM DAAM1 LOC730098 GRIA4 MCPH1 ZFYVE27 AFF1 TUT7 IFT172 CLCN7
NVL CCDC80 IFT27 ATP6V1H LONP2 ATXN7L1 ANKS3 CBLB SRRM2 LYSMD1 PCNX2 KNTC1 DNAJC28 ZNF575 KXD1 EPC2 TSHZ2 EP400P1 USP54 MIR933 MIR924HG PRORP DPY19L2 ATP9B HRH1
PRKN MTMR11 BICD1 PBX1 RAD51B ALPK1 POC5 RBM19 CEP164 MAML2 ANKRD11 PLEKHH2 LOC105369209 ST7L PDCD4 LINC00472 MTG1 RNF212 MIR4519 TSPAN5 GOLGA8B MED22 ZNF444 BIRC6 ZFPL1
MUC1 MLLT10 PDPR2P ANKRD36C SLC43A3 AHCTF1 CUL9 GOLGA2 ULK4 ANKRD36 ATF2 GPHN MBD5 SYNE1 ATPSCKMT PPP1R3E CTC-338M12.4 FTX ADAM33 PRR4 DGLUCY ZNF708 NEGR1 CLDN22 CACNA1A
LRP1 AGPAT4 CDKAL1 ST6GAL1 BHLHE41 NBEA HMCN1 VPS13A FOXP2 PRDX6-AS1 DYRK4 FAM227A LINC01535 PAN2 ZRANB3 NCOA1 NGF-AS1 CDK15 FOXN3 TSEN2 MBLAC2 OPHN1 MCCC1 SLC9B1 SLC39A11
ATAD2B N4BP2L2 MAD1L1 ZNF43 AHCYL2 DOP1A KIF26B MIR99AHG DPYD STX8 SLC38A6 CCDC77 BCAS3 ADAMTS12 ZNF91 B9D1 GOLGA8A MDGA1 CFAP69 APCDD1L-DT FAT4 TSC2 NLGN1 EOLA1-DT PACSIN2
TTC32 IMMP2L GAS5 LNCTAM34A LOC101930112 TCF4 ZDHHC21 TNS3 INSYN2B SWT1 SEPTIN7P2 CARF PTGR2 PPM1F SFMBT1 NALF1 ATP8B1-AS1 CLHC1 POLR2J3-UPK3BL2 DCLRE1C COL24A1 EPB41 PPIP5K2 CDC73 STAG3L1
CDC14B MUTYH TTC23 STS VPS13B PRH1-TAS2R14 CAMK1D FLNB ZNF767P INPP5A SLC6A6 RPS6KB1 RETREG3 FGF7 ALDH1A2 SPACA6 CCDC144BP GATD1-DT KATNIP IQCH LENG8 MCTP2 ZFYVE28 ZNF518A GRIA1
NCOR1 ICA1L SLC7A11 SLCO3A1 LINC00174 FSD1L SATB2 BICC1 MAGI2 PDPR EIF2AK2 LDB2 DIO2 PDXDC2P-NPIPB14P GANC BBS5 ASAP2 TSSK3 STAG3L5P-PVRIG2P-PILRB RAPGEF6 NHSL2 LOC441666 KIAA0753 CLCN6 SMARCD2
LINC00578 TMTC2 UVSSA FASTKD1 STRADA TRIM46 HINFP GPR173 BRCA1 ARHGEF6 SPIRE2 MTRFR MYL11 PTBP2 GSTCD NEK1 SNHG8 SUPT3H WWOX NPIPB5 TTC27 BTBD8 SMG1P1 EP400 CCDC183-AS1
CYB5R3 HERC1 SPOCK1 FOCAD KDM4C ZNF407 LINC01265 COG7 EXTL2 PDXDC2P SEC63 SCLY UTY STAT2 CADPS2 DRC4 TRMT13 PHACTR1 SLC25A35 EXOSC10 LYRM4-AS1 AZIN2 ADAMTS10 PILRB CCDC150
GPR75-ASB3 CCDC57 STAG3L5P LINC01776 RBM6 KCNH1 MACROD2 PPP1R13B SEMA5A EIF4A2 EPN2 CDH13 STARD9 ZNF81 LOC100996437
